Organism: Homo sapiens
Source: Harmonizome dataset LINCS L1000 CMAP Signatures of Differentially Expressed Genes for Small Molecules
Set type: small molecule perturbation
Association: gene-small molecule associations by differential expression of gene following small molecule perturbation
Measurement: gene expression by L1000 assay

Increased expression (191):
PTN, F13A1, SELENOP, FLT1, PRKAR2B, DENND1B, LYZ, ZNF423, GPRASP1, COL11A1, RGCC, BHLHE41, COL15A1, ENPP2, FMO3, PPARG, CXCL13, TIMP3, TPSB2, FCGBP, RGS5, ADAMDEC1, A2M, ADIRF, CLEC10A,
STON1, UVRAG, CD84, SERPINA1, GPNMB, ARHGEF9, HSD11B1, FAM107A, PERP, TSPAN7, NMU, CHI3L1, STC1, SOX2, ANGPTL2, SLC5A3, CPE, ADGRF5, PTPRC, ADH1B, SPRY1, FRY, PTGER4, CXADR, CD200,
CEP70, IL1B, EGR1, SPDEF, CD74, PEG3, SLC6A8, CXCL9, PARM1, RNF128, SPON2, TF, PTGIS, SPON1, CA2, IL13RA2, ERBB4, DLG3, ITM2A, CDC50B, HEY1, MEIS2, APOE, TPSAB1, VSNL1,
ZNF264, CILP, CCR2, NID1, FGL2, THBS2, NT5E, HES1, CD93, DHRS3, FOXF2, GAGE3, CCL8, PDE4A, CAMK2N1, PRSS16, BCL11A, TFAP2A, MXRA5, LAMA4, JUP, RNF130, C3, ENC1, P2RX5,
EXPH5, LPAR6, MEF2C, FRZB, ST18, DKK3, TMT1A, CLEC2B, AQP1, GFOD1, RBP4, ZNF331, MAOA, SPARCL1, TIMP1, NR4A2, CHST1, SERPINF1, CD44, LYN, IRF6, KLK10, RLN1, RNASE6, SERPING1,
FEZ1, BTG2, CSTA, JAG1, LMO3, C3AR1, CXCL10, TMEM158, ABCA1, ASPN, CFD, S100A8, CTSK, TNFSF10, IDO1, TEK, TOX, H1-2, DUSP4, ADA2, MAN1A1, COL3A1, CRYBG1, RGS16, RCAN2,
SFRP4, PCK1, COL1A2, GSDMB, APBA2, MMP9, TGFA, TRIM2, ZNF91, LAMP3, PAX6, BLNK, SULF1, SLAMF8, SCGB2A1, CXCR4, VWA5A, KLHL24, PGAP1, CCRL2, ARHGAP32, HLA-DQA1, COL10A1, CES2, AIM2,
MAN1C1, SIDT1, HLA-DQB1, 1060P11.3, IRAG2, H2BC21, SSPN, EGFL6, DCN, KCNJ2, SNAI2, AZGP1, CCND2, PLTP, IGSF6, PLVAP

Decreased expression (64):
GRSF1, TGM2, EMP3, TUBB3, PDLIM2, BST2, ECPAS, HOXA10, ANXA6, OXTR, DPYSL2, ANXA5, GGH, MELK, MSMO1, GLIPR1, DNAJB1, TBC1D4, REXO2, CYP1B1, CD59, NEK7, PTP4A2, SLC7A1, TPM1,
ALCAM, TUBB4B, HOXC6, S100A11, HAT1, TRAPPC3, UCHL1, HOXA5, PHB1, CKS2, DKK1, IDI1, XBP1, ATP1B1, PSMG1, ENO1, USP1, CDH2, ABL1, PYCR1, TCIM, ILK, ARMCX6, CSE1L, BIN1,
EIF5A, HSPA8, ANXA3, IGFBP4, TGFBI, CSRP1, EDF1, STMN1, PLK1, JPT2, MYBPC1, KRT10, UGCG, CXCL14

Set: BRD-K88573743_A443654_HA1E_24_h_3.33_um
